Hedgehog Stroma Subtype Bladder GSE129441 1
Mus musculus, Enrichr library RNAseq Automatic GEO Signatures Mouse

Study: GSE129441
Set type: genes differentially expressed between conditions of a GEO RNA-seq study

Up-regulated or higher (249):
Csrnp1, Gm42718, Grk1, Zdhhc15, Gbp11, Ghr, Rpgrip1, Xntrpc, Cpne5, Hspa12a, Gm38356, Odad1, Spred3, Rmp64, Pkib, Lrif1, Cldn5, Duxbl1, Isl1, Bglap3, Btg3, Ythdc1, Dhtkd1, Ndst3, Tmprss11g,
Insr, Fam43a, Cep85, Nod1, Mtx3, Gm42857, Nr2f1, Cish, Ass1, Ggct, Nmrk1, Chka, Ntm, Nxpe2, Nradd, Chl1, Pbx1, Tent5a, Xlr4c, Pde4b, Miso1, Pnrc1, GM21750, Ugt1a5, Rbm12b1,
D16Ertd472e, Trmt10c, Hba-a2, Plac9, Ripk3, Sp140l1, Cpa6, Gbp4, Gm11960, Papss2, Wnt5a, Gm42927, Gm45038, AC149090.1, Fbxw10, Xlr4b, Ltb4r1, Gap43, Csta1, Flrt2, Tnk2, Blcap, Crebrf, Sostdc1, Tmprss11f,
Ar, Ptpn22, Stap1, Ncoa4, Rhox8, Zfp488, Bfsp1, Trps1, Cd55, Pycard, Spata6, Gm42785, Ulk3, Mis18a, Gbp8, Gm20605, Ifi213, Eif1, Nktr, Cd274, A330044P14RIK, Stub1, Sh3gl3, Nsrp1, Cd8a,
Tmem183a, Pcnp, Foxp3, Pcdh17, AC125149.3, Triobp, Stmn2, Cpt1a, Elavl2, GM21962, Lonrf1, Eva1c, Ints13, Selenos, Rgs17, Fgf13, Gm44715, Il7, Gm43540, Gvin1, Ido1, Trim30b, Meiob, Tmprss11b, Gdpd3,
Stfa3, Csmd1, Adat2, Wfikkn1, Eda2r, Gm17132, Sbds, Csnk2a2, Ptbp2, Cnih1, Spink5, Brwd1, Cnfn, Nrip1, Whr1, Gprin3, Tcea1-ps1, Rab37, Ereg, Rpl26, Ptp4a3, Il1r2, Fas, Gm13722, Hmgn2,
Cyp4f13, GM21897, Crp, Paxbp1, Dzip1, Ppp1r3e, Dbt, Ighg2c, Ifi209, Hsd3b2, Gm15807, Cyria, Prox1, Ang, AC132444.6, Samd5, Hmgn1, Pygl, H2-Q7, Serpine2, Sp110, Areg, Zcchc4, Tmprss11a, Tubb3,
GM17555, Zfp385b, Slc14a1, Gng10, Slc17a9, Cyp4f16, Gm8956, Pgm3, Ikbke, Gm4841, Hbb-bs, Klk13, Bhlhb9, Qtrt1, Itgb7, Rpl19-ps12, Cnr1, Dapk1, Tert, Acsbg1, Gm42669, Eml5, Pigx, Gm37515, Ern1,
Gm21244, Mrps6, Ano10, Nabp1, Trpm6, Or51ab3, Hlf, Gbp10, Kcnq5, Serpinb3a, Pla2r1, Thsd7b, Golim4, Ccnl2, Adgrf1, Nr1d2, Slc35a1, Osr2, GM10025, Pim1, Gbp5, Tnni3, Mgmt, Nol3, Gm28362,
BC100530, Rai14, Tbc1d10c, Gm18186, Gm6030, Xlr3b, Ggta1, Porcn, Gm44578, Tex13b, Gm17131, Crispld1, Lrat, Cntn1, Ramp3, Ccng1, Mpped2, Il1rl2, Vcp, Peli2, Zscan18, Plpbp, Igkc, Serp1

Down-regulated or lower (250):
1110002E22Rik, Abitram, Acsf2, Adar, Adm, Adra2a, Agpat3, Aldoa, Alpk1, Ampd3, Anapc4, Anp32a, Anxa11, Anxa4, Ap2b1, Ap2m1, Apobec3, Aqr, Arpin, Ascc3, Atp5f1a, Basp1, Bckdk, Bcl9l, Bcs1l,
Bex3, Bop1, Btrc, C2cd3, Cadm1, Calm1, Camkmt, Card10, Carnmt1, Ccdc66, Ccser1, Cdc34b, Cdc42ep1, Cdk4, Cdk5rap2, Chchd3, Chtf8, Clmn, Cln5, Cmpk2, Cog5, Col11a1, Col1a1, Col1a2, Col3a1,
Col5a1, Col5a2, Col8a1, Cops4, Cops6, Cradd, Cryz, Cthrc1, Cyp2s1, Dedd, Dhx29, Dhx58, Dnlz, Dynlt1b, Ecrg4, Eef2-ps2, Eif2b5, Emc10, Ep400, Epha7, Eprs1, Evc, Fadd, Fads2, Fbxo6,
Fh1, Fibin, Fkbp3, Fkbp4, Fkbp9, Focad, Frk, Fto, Fzd1, Gadd45b, Gcn1, Gm10039, Gm10123, Gm10167, Gm10240, Gm11942, Gm12191, Gm12397, Gm13370, Gm13394, Gm14410, Gm14434, Gm2427, Gm26712, Gm3375,
Gm38050, Gm4366, Gm4631, Gm4735, Gm5431, Gm5909, Gm6206, Gm6685, Gm8116, Gm9027, Gmds, Gpc1, Gpi-ps, Gys1, H3f3c, Hcfc1r1, Herc2, Heyl, Hivep3, Hoxc6, Hpgds, Hsd17b4, Ifih1, Ifit1, Ift140,
Il11ra3, Il18, Imp4, Ints1, Ints7, Irf7, Irx3, Isg15, Isg20, Isoc2b, Itpa-ps1, Jkamp, Josd2, Lgals9, Lman2, Loxl2, Lrfn4, Lta4h, Lypd8, Map2k2, Mfap5, Mndal, Mrpl42, Muc1, Myo18a,
Naa10, Nek4, Nfu1, Oas1a, Oas1g, Oas3, Oasl1, Oasl2, Ophn1, Pcca, Pcnx4, Pcyt1b, Pdgfrl, Pdia5, Pdk3, Pfkl, Pianp, Pik3r2, Pip4p2, Pak1, Pla2g4b, Pld3, Polh, Polr1g, Polr2b,
Polr3b, Postn, Ppme1, Ppp1r10, Ppp1r36dn, Prelid2, Prss35, Psmc1, Ptpn14, Pxk, Ranbp17, Rdh11, Rigi, Rnf187, Rnf213, RP23-348F1.1, Rpl21-ps8, Rps19-ps6, Rps6ka6, Rpusd1, Rsad2, Ruvbl2, Sclt1, Scpep1, Selenow,
Sgta, Sipa1l1, Slc10a3, Slc39a10, Slc43a2, Slfn5, Slfn8, Smyd2, Snn, Snrnp200, Snx17, Spg11, Srpx2, Stbd1, Supt3, Syne2, Taf6, Tbx15, Tdp1, Tenm4, Tent2-ps1, Thop1, Tkt, Tm9sf4, Tmem132a,
Tmem98, Tnn, Tor1aip2, Tor3a, Tpi1, Tpm3-rs7, Tpt1-ps3, Trappc13, Tsen34, Ttc27, Ttll12, Ttll5, Tubg1, Tubgcp2, Tufm, Ube2m, Usp40, Vcp-rs, Vgll4, Vps52, Vps8, Zbed4, Zbtb25, Zc3h14, Zscan22
